Organism: Homo sapiens
Source: Enrichr library L1000 Kinase and GPCR Perturbations
Set type: genes differentially expressed after knockdown, knockout, mutation or overexpression of the named gene
Resource: https://clue.io/

Up-regulated or higher (300):
RXRG, ZNF529, REG1CP, HAS1, SLC30A3, ACADS, RPL3, SGCD, ARSD, CABP1, IQSEC2, PIWIL1, GLP1R, PROZ, ELAC1, RBMXL2, SLC6A2, ZNF280D, RAB40A, KLF17P1, CDK10, LOC100508797, C5AR2, HMGCR, TPT1,
OTUD7B, RPS13, MAP2K5, CCDC33, APOOL, RPL32, GRPEL1, TRIM15, DNAJB12, SMIM7, KLHL9, ATP5PO, TTC38, MGC4859, PON1, ERC2-IT1, MTHFD2, NOS2, ZNF337, DMWD, PAPPA2, MAN2C1, HYDIN, RALGPS1, MCF2L,
HNF1A, WDR18, SLC28A1, OPRD1, FARS2, CZIB, NUDT7, GPR45, SARDH, BTRC, PRUNE2, ALPI, YIPF1, TCL6, ZNF75D, IGLV6-57, RPS2P45, GAB1, TCTN1, MRM3, MICAL1, KSR1, SLC5A4, CNOT4, SPP1,
AGO4, BTN2A3P, SIRT5, TOMM70, PDIA2, ICA1, HNF1B, ITPR2, SAA3P, MARCHF2, EIF4EBP2, PSD, FYN, PDCD6, NKX6-1, VRTN, KDM7A, OR12D2, SIGLEC6, RPS29, LOC100130741, VCPIP1, VPS53, MYOG, OR1E1,
EHMT2, DHX32, DDX25, AKR1C4, LRP3, TRPV6, CLUL1, HEXA-AS1, RPL23A, APOL2, TTLL1, SLC24A1, DZIP3, RNF19A, NDST3, LARGE1, BBS9, UBE3B, FSHB, PWP2, SOCS3, AURKC, ETFDH, MAGEL2, GGA1,
GUCY2C, NEU2, CDK8, ZNF225, PRB3, EFNB1, TUBAL3, ACAD10, STYXL1, WDR7, LYRM9, DDN, SEC14L5, NPHS1, ERBIN, PRKN, PDX1, HOXD9, PCDHA5, CHGB, ITPKB, OR52A1, ATF7, CYTH1, CDH9,
SPIN2A, HUWE1, CCDC181, RER1, PRG4, ZIC4, FOXO4, RPL13A, CCIN, CASP5, BCL2L13, KCNAB3, GSTZ1, CCL13, CDX2, POU6F1, RPS6KA6, RXFP3, RPLP1, GALK2, TBX6, NPFFR1, IL5RA, MS4A5, H2BC17,
AIRE, WIPF2, RARB, SPN, TMEM238L, TRIM17, ONECUT1, CIB2, FMO5, CRX, HEXA, ALDOAP2, DCAF11, HRH2, CCL2, LOC145678, DPF1, HIBCH, MYLK3, ZNF10, POMP, FMO6P, GVINP1, POFUT2, LAMA1,
IBA57, IGSF9B, KCNQ3, MUC3B, MADCAM1, ZNF839, GTF2H5, FUT5, MAGEC1, IGBP1, VPS13B, HEPH, CNKSR2, GPLD1, CCT8L2, LMBR1L, RPL13, ERBB3, ARAF, SLIT1, TRPC4, OR2H2, CAMK2A, DLGAP2, AIPL1,
SUPT7L, DELE1, FBXL15, ACOT11, PTMS, CFAP410, B9D2, SLC25A40, EXOSC2, ABCC9, TRAT1, FRMD4A, C2CD2, KCNA2, APOBEC1, CDH17, RPS15, RAP1GAP, SLC6A5, ZXDB, HTR1E, MKRN3, CD5L, SHANK2, FOXH1,
PCDHA6, XCR1, PSORS1C1, CCDC102B, PAK1, ACTR5, SAP30L-AS1, RPL4, DMPK, STARD8, S100G, MPC2, PKNOX2, SNX6, HIF3A, HOXB13, ZC4H2, GPR32, N4BP2L1, PFKFB2, POLR2A, TTC22, OR7C2, OR7A17, SPACA9,
CBLB, BIRC7, RPL24, GNAT1, RPL21, ASMT, FUT2, CCL25, HMGCL, DPY19L1P1, LILRB5, POU5F1P3, IGH, PTPRN, AVPR2, TP53BP1, PMAIP1, ZBP1, ACAP1, GRM5, TBX10, MYF5, PRDM9, PEX7, PDHA1

Down-regulated or lower (300):
ABCA12, ABCC8, ACTN1, ADAM30, AFG2B, AKIRIN2-AS1, ALG6, ALPG, AMOT, ANGPT4, ANTXR1, AP4E1, AR, ARK2N, ATAD5, ATP2B3, ATXN3L, ATXN7L1, AUNIP, AURKA, AVL9, B4GALNT1, BAP1, BIRC5, BRCA1,
CA5B, CCDC93, CCNF, CDC20, CDC25A, CDKN2A, CDKN2D, CEP135, CEP250, CEP72, CFAP74, CHML, CLDN14, CLEC4M, CLSPN, CMKLR2, CNGA3, CNNM1, CNOT9, COQ8B, CPN2, CRK, CRYGC, CUTC, CYTH4,
DCAF1, DCLRE1B, DHX34, DIAPH2-AS1, DNAAF8, DNAH2, DNM2, DNMT1, DOCK5, DPF3, DRP2, DSCC1, DUS2, E2F1, EDC4, EDDM3B, EIF5A2, EMILIN2, EPCIP, EPHA2, ESS2, EZH2, F2RL3, FAM120C, FBXL18,
FLJ11292, FNDC11, FOXN2, FRS2, GABRR1, GAS8-AS1, GDAP2, GINS3, GJA8, GNAS, GNAT2, GNRH1, GP5, GP6, GPER1, GPR135, GPX5, GRIK3, GRK4, GRM1, GTF2A1, GUF1, H2AP, H3-4, HCG9,
HLA-DRB1, HMGB1, HMGCS1, HOXB8, HROB, HS3ST3B1, HTATSF1, ICMT, ICOSLG, IFNA1, IFNA17, IFNA4, IFNA5, IFNB1, INCENP, INPP1, ITGB5, ITPKC, JMJD6, JPT2, KANSL3, KCNB2, KCNIP1, KIF1A, KIF22,
KIF24, KIF2C, KMT2D, KRT35, KRT83, KRTAP1-3, KRTAP5-9, L1TD1, LATS1, LCAT, LGALS13, LIMK1, LMF2, LOC100287483, LOC100507164, LOC730227, LRRC41, LYZ, MAFG, MAGEC3, MAP3K11, MAP4, MAP4K2, MAP7D3, MAPK8IP1,
MAU2, MBD2, MCF2L-AS1, MCFD2, MED31, MMP27, MNAT1, MTHFR, MTMR1, MTMR7, MTNAP1, MTSS2, MYO19, MYOM2, NAG18, NCAPH, NCAPH2, NELFA, NEMP1, NEUROG2, NF2, NFKB2, NFRKB, NOL10, NOP14-AS1,
NPFF, NR2C2, NR2F6, NRDE2, NUP188, OGG1, OPRM1, OR1A2, OXLD1, PCDHGC3, PDGFB, PDPR, PFDN6, PHTF1, PKMYT1, PLOD3, PMS2P4, POLR3F, POU3F3, PPCDC, PPFIA4, PPP1R8, PPP4R3A, PREB, PREX2,
PRMT2IP, PRR14, PSMA2, PSMC3IP, PTPN1, PTPRJ, PTTG2, PURG, PXN, PYGO1, QSER1, RAD51, RASSF7, RBBP9, RBL1, RBM25, RBM48, RBMY2FP, RFC2, RFPL3S, RGS11, RIMS3, RLBP1, RNF31, RPH3A,
RPL39, RPLP0, RPS18, RPS23, RPS28, RPS6, RPS6KC1, RWDD1, S100A6, SAMD4A, SBF1, SCAND2P, SCEL, SCLY, SEC14L4, SENP5, SETD2, SH3BP2, SH3GL1, SH3TC2, SLC12A4, SLC67A2, SLIRP, SMARCA4, SMC3,
SMC4, SPCS3, SRF, SRRT, SSX5, STK4, STMN3, SUV39H2, TADA3, TAF1B, TAF7L, TAS2R13, TBL1Y, TBX5, TGFBRAP1, TGOLN2, TIGD6, TLL1, TMED10, TOLLIP, TOP3A, TOPBP1, TP53AIP1, TPRKB, TRAIP,
TRIO, TRMT44, TRMT61A, TRNAU1AP, TRPM1, TSSK1B, TTLL4, TUBA1B, TUBGCP2, ULK4, UNC50, VAMP5, WDHD1, XIAP, ZCCHC4, ZFR, ZNF221, ZNF334, ZNF407, ZNF460, ZNF480, ZNF549, ZNF613, ZNF668, ZNF79

Set: FGFR2 knockdown 96h HT29
